# Heraclenol

Organism: Homo sapiens
Source: Enrichr library LINCS L1000 Chem Pert Consensus Sigs
Set type: genes differentially expressed after treatment with a drug or compound
Resource: https://maayanlab.cloud/sigcom-lincs/#/Download

Up-regulated or higher (247):
ABCC4, ACD, ACKR3, ACOT9, ACTA1, AGRN, AHNAK2, ALOX5AP, ANGPT2, ANK2, ANO1, APBB2, APOB, APOBEC3B, AREG, ARG1, ARHGAP29, ARHGDIB, ARL4A, ASCL1, ASRGL1, AZIN1, BCAT1, BICD1, BIRC3,
BNC2, BRCA1, C2CD5, CA12, CA2, CABIN1, CALML5, CASP2, CAST, CAV1, CAV2, CBX1, CCNB2, CCND1, CCNF, CCT6A, CD200, CD93, CDC20, CELSR2, CFH, CHN1, CITED2, CLEC11A, CLTB,
COL1A2, COL3A1, COL5A1, COL5A2, CP, CPOX, CRISP3, CRMP1, CTSG, CTSV, CX3CR1, CXCL14, CYP26B1, CYP2C18, DCHS1, DDAH1, DDR2, DKK1, DLK1, DMD, DNMBP, DNMT3B, DSC1, EFEMP1, EGLN3,
EGR3, ELANE, ENO2, ENPEP, EPHA4, EREG, ERLIN1, ETV5, EZR, FAM3C, FBXO11, FBXO5, FCGBP, FGB, FHOD3, FKBP9, FLG, FLNC, FOXL2, FST, G0S2, GALNT10, GLDC, GPRC5B, GRAMD1C,
GRB14, GREB1, GULP1, HABP2, HAL, HDHD5, HIC2, HP, HPGD, IARS2, IFITM2, IGF2BP3, IGFBP1, IGSF3, INAVA, INHBB, INTS8, IRS1, ISG15, ISYNA1, KDM5D, KIF18B, KIF20A, KLK11, KRT1,
KRT2, KRT23, LAPTM4B, LCE2B, LGALS3, LIN28A, LMNB1, LMO2, LOXL2, LPCAT1, LRRC17, LSM5, LTBP1, LUC7L3, LY6E, MAGEA3, MAGEA6, MAPK1IP1L, MARCKS, MATN2, MET, MGLL, MITF, MMP13, MPO,
MS4A3, MTCL1, MTUS1, MYOF, NANOG, NAV2, NAV3, NLGN4X, NLRP2, NRCAM, NRP1, NSD2, NT5E, NUP93, OLFM1, PAEP, PDE4B, PDGFRL, PDP1, PFKFB3, PFN2, PHLDA1, PKIA, PLA1A, PLAAT3,
PLEKHA5, PLK1, PLOD2, PLP1, PMEL, PNMA2, PODXL, POU5F1B, PTGER3, PTX3, PUF60, PYCARD, RAP2B, RBBP8, RBM47, RGS2, RGS4, RIPK2, RNASE3, RNF24, RNH1, RPS4Y1, RRM2, RRS1, RTN2,
RUFY3, S100A11, S100A12, SAMSN1, SCGB1D2, SCGB2A1, SCUBE2, SF3B3, SF3B4, SHCBP1, SLC27A3, SLC2A5, SLC75A1, SLIT2, SLN, SORL1, SOX17, SPAG5, SPARCL1, STAR, STC2, STEAP3, STUB1, SULT1C2, TATDN2,
TFF2, TFF3, THBD, TMEM14A, TMEM164, TNNT1, TOP2A, TPBG, TRIM28, TSPAN12, TTN, TYR, TYRP1, UBE2C, UBR7, USP13, VPS28, WWTR1, YWHAZ, ZBTB18, ZNF217, ZWINT

Down-regulated or lower (246):
ABCA8, ACAA2, ACAT1, ACOT13, ACP5, ADAMTS1, ADH1B, ADH5, ADIRF, AKR1C2, AKR1C3, ALDH1A1, ALDH3A2, ALOX15B, AMACR, ANG, ANGPT1, APLP2, ARAP2, ARHGAP44, ARHGEF3, ARID4B, ASF1A, ASNS, ATF3,
ATP10A, ATP10B, ATP6V0E2, ATP9A, AZGP1, BAZ2B, BLNK, BUD23, CASP10, CCL18, CCL5, CCN2, CCNB1, CCR2, CCR5, CD2, CD27, CD3D, CD52, CD8A, CD9, CEMIP, CES1, CHI3L1, CLCA4,
CLDN3, CLDN4, CLDN7, CLIC5, CLMN, COBLL1, COG5, COLEC12, CRK, CST1, CTSC, CXADR, CXCL10, CXCL11, CYP1B1, CYP27A1, DACH1, DDIT4, DHCR7, DHDDS, DHRS2, DHRS3, DLX2, DNAJC12, DNAJC6,
DNASE2, DSP, DUSP22, EDEM1, EGFL6, EHD3, EHF, EIF2S2, ELF5, ELL2, EMC7, EPHB3, FABP5, FAM171A1, FBLN5, FCER1A, FHL1, FKBP11, FMO3, FOXA1, FOXG1, FOXO3, FUCA1, GCLC, GGH,
GIMAP5, GNAS, GNLY, GOLT1B, GPR171, GSAP, GSN, GSTT1, GTF3A, GZMA, GZMB, HBD, HERPUD1, HK2, HLA-A, HLA-DQA1, HMG20B, HMGCS1, HMOX1, HOXB13, HSD17B12, HSPA6, HSPB7, ID1, IDI1,
IFI44L, IFRD2, IL17RB, INHBA, IRF6, IRF8, ISG20, ITGAE, ITK, JCHAIN, KCTD5, KIF5B, KLHL24, KLRK1, KRT18, KRT7, LAP3, LBH, LCK, LDOC1, LEF1, LIMCH1, LMCD1, LXN, MAF,
MAMLD1, MAOA, MAP1LC3B, MAP7, MARCO, MCOLN1, ME1, MFSD6, MSLN, MSMO1, MZB1, NDUFA7, NEBL, NIPBL, NKX3-1, NTM, NTRK2, ODAM, OLFM4, OPTN, PALLD, PCP4, PDE3B, PDGFRA, PHF20,
PIEZO1, PIK3IP1, PIM2, PIN1, PLA2G12A, PLA2G2A, PLA2G7, PMP22, POMZP3, POR, POU2AF1, PPP3CA, PRDX1, PRDX2, PRF1, PRSS8, PSME4, PTGS2, QDPR, QPCT, RARRES1, REG3A, REXO2, RHOQ, RNF128,
RNF43, RPP38, RPS6KA2, SAT1, SC5D, SCGB1A1, SEL1L3, SELENBP1, SELENOP, SEMA3C, SERF2, SERPINI1, SFTPA2, SFTPB, SFTPD, SHC1, SLC39A8, SLC44A4, SLC5A6, SLC7A11, SMAD7, SPOCK1, SPOCK2, SPON1, SRP14,
ST14, STAT4, TBX3, TCF4, TCIM, TGFBI, TGM2, TIMP3, TM4SF1, TMEM41B, TMPRSS2, TNFRSF17, TPD52L1, TPSAB1, TPSB2, TSPAN1, TUT7, VEGFD, VIM, WIPI1, ZKSCAN1
